Organism: Homo sapiens
Source: Harmonizome dataset CM4AI KOLF21J CRISPRi Gene Perturbation Atlas
Set type: gene perturbation
Association: gene-gene perturbation associations by differential expression of gene A following perturbation of gene B
Measurement: gene expression by RNA-seq

Increased expression (279):
BTN1A1, PBLD, CCDC13, RBPJL, DHRS2, C2orf15, SLC5A4, ZNF547, ACSM1, RTP1, OR1F1, GALNT5, ZNF750, PSORS1C1, GMFG, GDNF, OR51M1, TDRD7, PTGER4, C22orf42, HAL, TLR2, ZNF524, CES3, LMX1B,
PRAM1, ALK, FLT4, CFAP276, ABLIM3, DUSP26, TMEM200C, MMRN2, PCDHGA12, SHE, OTOF, ATXN10, SH2D7, NME5, CLEC19A, GFRA3, DRICH1, SIRPB1, TOMM20L, HYAL2, ANKRD22, SOX17, SLC9A3, CYP2A13, HGF,
ROBO4, UCP3, MTTP, F2, NUDT18, GNRH1, SPINK13, B3GNT9, ATOH8, TRIM73, ATOH1, RASSF6, TSHZ1, RAC2, SPX, CRIP1, ZNF324, SCNN1G, GYPE, MYCT1, BIRC3, NRROS, TRPV6, ADAMTSL2, GADL1,
SFTPB, BSN, TMEM79, RGPD3, SPACA5, STRIT1, OTOS, OR10H1, RAG1, C1orf74, ACTA2, RHCE, PKD2L1, SLC2A5, ATG5, ARMCX5-GPRASP2, SPATA31H1, LRRN4CL, ELFN2, PSPN, VSIR, ANKRD42-DT, SERTM2, MINDY4B, LHFPL7,
GARIN5B, ERFE, CFAP157, TAFA3, CPLANE2, CFAP119, PWWP3A, CCDC9B, WDR93, GPR83, OR10AG1, GLYCTK, ITK, IRF8, TUBA3E, HDC, TSSK6, FER1L6, MALL, CSRP3, ZNF503, FAM180A, ZNF491, HOXC4, OR2A12,
TLR4, FRK, SAA2, PGLYRP1, SBSN, ATP2B3, CDSN, TMEM179, GJD2, PIWIL1, FAS, SF3A1, BHLHA9, SACK1A, FLI1, SMIM22, C11orf96, ARR3, ANKRD60, TMEM61, NPHS2, CREG2, CLEC4C, PFKL, C2CD4B,
PCDHGA2, SHISA8, KCNN4, BTNL2, TESPA1, OR56A3, LRRC32, CABP7, APOD, PDCL2, IL17REL, CLIC5, DPH1, ERICH4, RAD21L1, BCL6B, RGS18, RGS11, CHI3L1, SLC22A24, ANAPC1, LY6G6D, RIN1, KCNA2, ARHGAP40,
RSPH9, FKBP1B, SNAP91, BHLHA15, CCDC177, CFD, CFH, MOG, CISH, CTSF, COL6A5, ZFP92, PTH2R, CFAP47, CHRNA1, SPEF2, IGSF3, AMN, SCNN1D, HTR1B, GDPD3, KLHDC8A, SLC36A3, CPM, TMEM8B,
CCNO, TMEM156, MSLN, AREG, TMEM45B, SYTL4, ANKRD2, ARL6IP6, GALP, ALDH1A1, DHRS9, SPINT4, PADI1, IL17C, NKPD1, PGM5, ASCL3, MST1R, POU5F2, ICAM2, ADAM29, SGK2, PPP1R3G, PADI3, TICAM1,
CASS4, MT1H, FUT3, TMIGD3, PPEF2, ROM1, SUN3, SGCA, PRDM1, CLK2, PRDM8, CYP4Z1, SNTN, CD8B, GPR78, ST8SIA4, TPRX1, GABRD, MAN2B2, C18orf54, PLET1, VCP, DKC1, CNPY4, CHMP7,
DNAJC8, TRDN, WNK4, DEPDC4, NCS1, GPI, BLOC1S1, C19orf44, NGF, PHLPP2, CISD1, SLC7A2, PRKCG, TMEM256, FKBP8, IFT74, CCDC121, MCCC2, MAP1LC3B2, SHROOM1, C5orf63, FRAT1, TMEM170A, BNIP3L, KIF18B,
MVB12A, ABHD13, XTBD1, RPS27A

Decreased expression (138):
- DNAI1 (dynein axonemal intermediate chain 1)
- NUDT4B (nudix hydrolase 4B)
- C11orf65 (chromosome 11 open reading frame 65)
- CCKBR (cholecystokinin B receptor)
- OSCAR (osteoclast associated Ig-like receptor)
- ZNF57 (zinc finger protein 57)
- SEMA7A (semaphorin 7A (JohnMiltonHagen blood group))
- PRSS16 (serine protease 16)
- SPSB3 (splA/ryanodine receptor domain and SOCS box containing 3)
- ZDHHC18 (zDHHC palmitoyltransferase 18)
- ACSL5 (acyl-CoA synthetase long chain family member 5)
- CSF1 (colony stimulating factor 1)
- RAB9B (RAB9B, member RAS oncogene family)
- CFAP52 (cilia and flagella associated protein 52)
- ZNF324B (zinc finger protein 324B)
- WSB1 (WD repeat and SOCS box containing 1)
- SH3RF2 (SH3 domain containing ring finger 2)
- SBF2 (SET binding factor 2)
- TMC8 (transmembrane channel like 8)
- POPDC3 (popeye domain cAMP effector 3)
- ADAMTS16 (ADAM metallopeptidase with thrombospondin type 1 motif 16)
- CEBPD (CCAAT enhancer binding protein delta)
- ZNF565 (zinc finger protein 565)
- RXRB (retinoid X receptor beta)
- CADM2 (cell adhesion molecule 2)
- GMPPB (GDP-mannose pyrophosphorylase B)
- CWC27 (CWC27 spliceosome associated cyclophilin)
- IKZF3 (IKAROS family zinc finger 3)
- EXOC3L2 (exocyst complex component 3 like 2)
- CAT (catalase)
- HRH4 (histamine receptor H4)
- GUCA1A (guanylate cyclase activator 1A)
- DCAF4L1 (DDB1 and CUL4 associated factor 4 like 1)
- SPSB1 (splA/ryanodine receptor domain and SOCS box containing 1)
- WSCD2 (WSC domain sialate O sulfotransferase 2)
- PTPRB (protein tyrosine phosphatase receptor type B)
- ARAP1 (ArfGAP with RhoGAP domain, ankyrin repeat and PH domain 1)
- BBS5 (Bardet-Biedl syndrome 5)
- SP140 (SP140 nuclear body protein)
- ELF4 (E74 like ETS transcription factor 4)
- MVP (major vault protein)
- FBXO6 (F-box protein 6)
- NHEJ1 (non-homologous end joining factor 1)
- USF1 (upstream transcription factor 1)
- NCF2 (neutrophil cytosolic factor 2)
- TNNI1 (troponin I1, slow skeletal type)
- BTD (biotinidase)
- ADGRB3 (adhesion G protein-coupled receptor B3)
- GLS2 (glutaminase 2)
- RBM14 (RNA binding motif protein 14)
- AIFM1 (apoptosis inducing factor mitochondria associated 1)
- GLRA1 (glycine receptor alpha 1)
- PTPRZ1 (protein tyrosine phosphatase receptor type Z1)
- EEIG1 (estrogen-induced osteoclastogenesis regulator 1)
- MEN1 (menin 1)
- TIGD6 (tigger transposable element derived 6)
- SCN1A (sodium voltage-gated channel alpha subunit 1)
- CD52 (CD52 molecule)
- JARID2 (jumonji and AT-rich interaction domain containing 2)
- PEBP4 (phosphatidylethanolamine binding protein 4)
- HSD17B2 (hydroxysteroid 17-beta dehydrogenase 2)
- ZNF510 (zinc finger protein 510)
- ENTPD2 (ectonucleoside triphosphate diphosphohydrolase 2)
- CRYBA4 (crystallin beta A4)
- S100A14 (S100 calcium binding protein A14)
- PCDHGA8 (protocadherin gamma subfamily A, 8)
- P2RY12 (purinergic receptor P2Y12)
- FNDC5 (fibronectin type III domain containing 5)
- HYCC1 (hyccin PI4KA lipid kinase complex subunit 1)
- SLC35H1 (solute carrier family 35 member H1)
- NCAM1 (neural cell adhesion molecule 1)
- SHISAL2A (shisa like 2A)
- PUM2 (pumilio RNA binding family member 2)
- SMPD3 (sphingomyelin phosphodiesterase 3)
- UBE2Q2 (ubiquitin conjugating enzyme E2 Q2)
- CNR1 (cannabinoid receptor 1)
- AZIN2 (antizyme inhibitor 2)
- TMEM154 (transmembrane protein 154)
- TAF6 (TATA-box binding protein associated factor 6)
- RASGEF1B (RasGEF domain family member 1B)
- SPACDR (sperm acrosome developmental regulator)
- TEKT3 (tektin 3)
- NPTXR (neuronal pentraxin receptor)
- AOX1 (aldehyde oxidase 1)
- PRRC1 (proline rich coiled-coil 1)
- MARF1 (meiosis regulator and mRNA stability factor 1)
- BBIP1 (BBSome interacting protein 1)
- PLXNB1 (plexin B1)
- NIF3L1 (NGG1 interacting factor 3 like 1)
- PKIA (cAMP-dependent protein kinase inhibitor alpha)
- LRRC1 (leucine rich repeat containing 1)
- PRRG2 (proline rich and Gla domain 2)
- NTMT2 (N-terminal Xaa-Pro-Lys N-methyltransferase 2)
- RMC1 (regulator of MON1-CCZ1)
- ART5 (ADP-ribosyltransferase 5)
- TXLNG (taxilin gamma)
- RNFT2 (ring finger protein, transmembrane 2)
- ZMAT4 (zinc finger matrin-type 4)
- SLC4A3 (solute carrier family 4 member 3)
- C12orf42 (chromosome 12 open reading frame 42)
- PRCD (photoreceptor disc component)
- SLC8A3 (solute carrier family 8 member A3)
- ALX1 (ALX homeobox 1)
- TIPE3 (TNF alpha induced protein 8 like 3)
- GAL3ST4 (galactose-3-O-sulfotransferase 4)
- NINJ2 (ninjurin 2)
- GBA1 (glucosylceramidase beta 1)
- PI15 (peptidase inhibitor 15)
- AUH (AU RNA binding methylglutaconyl-CoA hydratase)
- KRABD3 (KRAB domain containing 3)
- PCNX2 (pecanex 2)
- PPP1R8 (protein phosphatase 1 regulatory subunit 8)
- NFXL1 (nuclear transcription factor, X-box binding like 1)
- PTGR1 (prostaglandin reductase 1)
- SLC44A2 (solute carrier family 44 member 2 (CTL2 blood group))
- KLHL20 (kelch like family member 20)
- NAPG (NSF attachment protein gamma)
- MMP9 (matrix metallopeptidase 9)
- RHOXF1 (Rhox homeobox family member 1)
- OPA1 (OPA1 mitochondrial dynamin like GTPase)
- CEP128 (centrosomal protein 128)
- NTF3 (neurotrophin 3)
- ITGA6 (integrin subunit alpha 6)
- PPP1CB (protein phosphatase 1 catalytic subunit beta)
- CHP1 (calcineurin like EF-hand protein 1)
- SLC17A6 (solute carrier family 17 member 6)
- S1PR5 (sphingosine-1-phosphate receptor 5)
- TMSB15C (thymosin beta 15C)
- ARG1 (arginase 1)
- CFAP221 (cilia and flagella associated protein 221)
- RRS1 (regulator of ribosome synthesis 1)
- ELL3 (elongation factor for RNA polymerase II 3)
- TNFSF9 (TNF superfamily member 9)
- GLIS1 (GLIS family zinc finger 1)
- SEMA4A (semaphorin 4A)
- GPR160 (G protein-coupled receptor 160)
- PHOSPHO2-KLHL23 (PHOSPHO2-KLHL23 readthrough)
- SRP54 (signal recognition particle 54)

Set: STAC3
SH3 and cysteine rich domain 3. The protein encoded by this gene is a component of the excitation-contraction coupling machinery of muscles. This protein is a member of the Stac gene family and contains an N-terminal cysteine-rich domain and two SH3 domains. Mutations in this gene are a cause of Native American myopathy. [provided by RefSeq, Nov 2013] (NCBI Entrez Gene Database, 246329)
